CPC008 HEPG2 6H-ncgc00185984-01-10.0
Homo sapiens, Enrichr library LINCS L1000 Chem Pert

Set type: genes differentially expressed after treatment with a drug or compound
Resource: https://clue.io/

Up-regulated or higher (56):
- HDAC6 (histone deacetylase 6)
- ARHGEF7 (Rho guanine nucleotide exchange factor 7)
- ATXN7L1 (ataxin 7 like 1)
- KCND3 (potassium voltage-gated channel subfamily D member 3)
- CCDC106 (coiled-coil domain containing 106)
- APOBEC3A (apolipoprotein B mRNA editing enzyme catalytic subunit 3A)
- METTL4 (methyltransferase 4, N6-adenosine)
- APEH (acylaminoacyl-peptide hydrolase)
- RNF34 (ring finger protein 34)
- ATP8A1 (ATPase phospholipid transporting 8A1)
- CYP1A2 (cytochrome P450 family 1 subfamily A member 2)
- BCLAF1 (BCL2 associated transcription factor 1)
- APBA1 (amyloid beta precursor protein binding family A member 1)
- DEXI (Dexi homolog)
- ARIH1 (ariadne RBR E3 ubiquitin protein ligase 1)
- CASP6 (caspase 6)
- CYP2A7 (cytochrome P450 family 2 subfamily A member 7)
- GOLPH3 (golgi phosphoprotein 3)
- ADA (adenosine deaminase)
- BAHCC1 (BAH domain and coiled-coil containing 1)
- DMWD (DM1 locus, WD repeat containing)
- CLDN15 (claudin 15)
- TMED10 (transmembrane p24 trafficking protein 10)
- ALDH7A1 (aldehyde dehydrogenase 7 family member A1)
- HNRNPA3 (heterogeneous nuclear ribonucleoprotein A3)
- NOC2L (NOC2 like nucleolar associated transcriptional repressor)
- BMP10 (bone morphogenetic protein 10)
- CCL5 (C-C motif chemokine ligand 5)
- APOBEC3B (apolipoprotein B mRNA editing enzyme catalytic subunit 3B)
- NPHP4 (nephrocystin 4)
- SLC5A6 (solute carrier family 5 member 6)
- ST8SIA3 (ST8 alpha-N-acetyl-neuraminide alpha-2,8-sialyltransferase 3)
- ALDH3A1 (aldehyde dehydrogenase 3 family member A1)
- CA4 (carbonic anhydrase 4)
- AMBN (ameloblastin)
- IFNW1 (interferon omega 1)
- AVEN (apoptosis and caspase activation inhibitor)
- GOLGB1 (golgin B1)
- DNAJC24 (DnaJ heat shock protein family (Hsp40) member C24)
- GYG2 (glycogenin 2)
- ATP2A3 (ATPase sarcoplasmic/endoplasmic reticulum Ca2+ transporting 3)
- RADX (RPA1 related single stranded DNA binding protein, X-linked)
- EPOR (erythropoietin receptor)
- FN1 (fibronectin 1)
- ZNF862 (zinc finger protein 862)
- CACNB1 (calcium voltage-gated channel auxiliary subunit beta 1)
- RPAP1 (RNA polymerase II associated protein 1)
- DAP (death associated protein)
- ATP2B3 (ATPase plasma membrane Ca2+ transporting 3)
- ATP2B1 (ATPase plasma membrane Ca2+ transporting 1)
- FPR3 (formyl peptide receptor 3)
- ARFGAP1 (ARF GTPase activating protein 1)
- NPR1 (natriuretic peptide receptor 1)
- INVS (inversin)
- LILRB3 (leukocyte immunoglobulin like receptor B3)
- GLUL (glutamate-ammonia ligase)

Down-regulated or lower (36):
ACSM1, ADI1, AGBL3, AP3S2, APMAP, APOF, BCAP29, BTBD3, CCDC81, CCL22, CDC14B, DPT, EID1, EML3, ENPP1, ETS1, FNDC3A, FSD1, GPRASP3, HLA-DRA, IL6ST, KAT7, KCNK10, KHDRBS3, LAMB4,
LMO4, NRG1, OPRM1, PRY, SFN, SIGLEC8, SLC26A1, SPICE1, TAF1D, TMEM230, TMT1A
